Increased resistance to drug in MGH-U4, Cisplatin 3 µM (part 1 of 2)
Homo sapiens, BioGRID ORCS

Authors screened for genes that conferred resistance to cisplatin

Cells: MGH-U4 (Urinary Bladder Cancer Cell Line)
Setup: Drug Exposure, 30 Hours, Cisplatin 3 µM
Phenotype: response to chemicals
Library: GECKO (CRISPRn, knockout, Cas9)
Format: Pool, positive selection
Genes scored: 16564
Analysis: DESeq2
Hit criterion: Score.1 (p-Value) < 0.05
Study: Goodspeed A (2019), PMID 30414698

Hits (7338):
MSH2, MLH1, FAM89B, XPC, PMS2, LIMS2, ANGPTL7, PDCD5, KLHL41, FHIP2B, MRPL12, ENDOU, LINC01600, GPM6B, HSDL1, KCNK9, GFRAL, COLEC10, TSEN54, ZNF419, OR8B12, CNPPD1, IGLL1, COL21A1, CALHM3,
GART, NEU3, TFDP3, CFAP92, GRIK1, CCSAP, DNAJC13, RABEP1, ARFIP1, LYSMD3, EEF1AKMT1, MBD3, H2AJ, RASA1, CASP7, CSH2, EIF2S3, ZFAND5, FAM124B, NXT2, PCDHGB1, PCK2, MSMO1, LRRFIP1, FN3KRP,
CARNS1, ZNF746, MAP3K7, PDCD2L, SCRIB, NUP50, SCN3B, RNF6, TM4SF4, B3GNT3, ZSCAN4, HCFC1R1, SLC24A2, PSMG4, ZNF354B, ADAM23, TNFAIP3, LGALS9B, HECTD2, CLEC4G, PNPLA8, KLK4, H4C16, MROH2B, BEAN1,
SELENOH, DEXI, MID1, CAMK1D, DNASE2B, FBXO21, RNASE1, REST, PAK2, CCL5, NT5DC3, LRATD1, IL1A, TNS4, SOD1, TMEM94, CPSF4L, UVSSA, GOLPH3, ZNF197, ASAP1, RARA, SPRTN, ASXL2, KLF14,
KREMEN1, LYPD4, PTPN7, EXOC8, RNF26, TM9SF1, CCL14, KMT5B, TSNAXIP1, FGF18, LGALS12, RHPN1, EEA1, SV2C, TKT, PAQR8, PROZ, FUT2, HYAL4, TEX13C, INPP5B, PCDHB10, KLK2, GALR1, UCHL5,
QPCT, SLC27A5, NUP160, IL17RD, HACD4, ASAP3, LINC02909, MTIF2, NIM1K, PTH, EGR4, OR12D2, KRTAP20-2, PCDHGA9, DDIT4L, MMP16, OR6X1, HERC1, SPP2, PGPEP1L, ACAD11, MAGEB2, MCAM, BHLHA15, ADSS2,
IFNLR1, PTH1R, SNX13, DMRT2, SLC24A1, SLC61A1, VEGFB, LYPD6, EIF2AK3, ZBTB7A, HOPX, CNPY1, OMG, MSR1, RABL6, TMCO4, DNAJB1, LALBA, TPSAB1, HES3, OR12D3, LINC02870, SPOUT1, MAP2K6, CFAP65,
CFC1, GPR119, GABRA5, LKAAEAR1, MED31, UVRAG, ST6GALNAC4, TECRL, PSD, SRF, MAP4K1, SUPT3H, NKX6-1, CNTNAP3, HSD17B13, MPP2, CKMT2, NUDT5, CCDC13, PHB1, DYTN, CADM3, NEUROD2, NAPSA, PMVK,
TRIP13, PRDM6, OXGR1, BCR, ACE, CX3CL1, ARL6IP5, SLFNL1, AP3M1, EGFL7, TGM7, MGRN1, DNASE2, DBNL, NUP62CL, WDR36, CARF, STK17B, DNMBP, TFPI, FKRP, NR1H4, RANBP2, CDC73, ARID1A,
PREPL, NKX2-2, DAZAP1, DNASE1L2, CANX, RABGAP1L, PNISR, MTRES1, CES5A, TRIM2, GUCY2F, KIF14, CISH, GABRR2, TCF19, MT3, PGC, DNAAF3, ENAM, CLTCL1, IFT122, UBE2M, SF3B4, SKIC3, ERCC4,
QSER1, NLRP1, PRR35, CCT8, RPS6KB1, OR7D4, DPY19L3, TNRC6B, RPL39L, NDUFAF4, MEGF9, PPM1N, RPLP2, ELL, ACOT11, WARS1, MT1B, OR13C4, GUCA2A, TEX15, ACOX1, TIMM50, ATAT1, TP53BP2, ERH,
SPOPL, ATP2A3, THADA, CCDC9, BPIFB1, PLEKHA5, CBX6, HSP90AB1, PUS7L, SEC61B, MCCC2, MRPL16, STX5, IPO5, MPZ, IZUMO1, LPIN2, ITM2A, CERKL, KLF17, BTRC, UCP2, SLC38A7, ID1, IL2RB,
TCAP, OMP, UQCRC2, FXR1, PDE5A, PCDHA13, TREM1, FMNL1, OR2AE1, JAK1, NME2, CIAO2B, PLA2G12A, EPN1, SFRP5, LMTK1, KBTBD3, NXNL2, EML5, RUVBL1, DOT1L, SCN5A, ATP5F1D, ZFP82, CDC20B,
IGFL1, UBQLN4, SERTAD3, C11orf71, VPS72, CALHM6, CPLX1, NPEPL1, TLCD3A, DMGDH, AWAT2, RAD18, LUC7L3, HS3ST3B1, PRMT7, ZNF221, CT83, LEO1, UBD, RAB3GAP1, TREML2, PTH2R, TLK2, DNAJB5, KLHL35,
RBM48, PHYHIP, HRNR, RBX1, SLC25A39, IQCN, ZNF215, PIEZO1, H2BC14, RTN4IP1, LDLRAD3, POLR1H, F13B, APOC1, VPS37D, BORA, CASP12, LINC02694, CYP4A11, LY6E, CCHCR1, CDH18, GREM2, CHDH, IL32,
GPR25, ARL8A, OR2M2, AQP11, COPS8, SLC35E1, PSMC5, VAMP2, SIRT7, KRTAP5-5, GPAT4, RWDD2A, TEX9, PLSCR2, FLNC, CTDSP1, ATP10B, ALOX15B, GOLGA6B, TMED2, RAB11FIP5, IVL, PRAMEF2, DDR2, KHDC3L,
ATP6V0A2, TLE3, OR51T1, CYB561, PSME2, AUH, LRTM1, DUOXA2, PHOSPHO1, IFNA7, ILDR2, MSMP, KCNH2, TRIM28, IRX4, ZNF681, EXOSC7, PPP2CB, B4GALT6, PTBP2, CHD9, NEFH, NDFIP1, PLA2G6, STAG3,
DEFB118, XIAP, SCGB2A2, GPR151, NOTCH1, CYTL1, RANBP17, DHX37, RGS4, GPR153, GET1, EDNRB, ZBTB9, GTF2F1, IQCJ-SCHIP1, SLC39A1, NFE2L1, CEP78, MATCAP1, PDGFD, BEND2, TH, CALM1, SLC17A9, SNAPC2,
CELSR2, MFAP4, SLC2A4RG, CAMKMT, ANP32B, ASAH1, MPHOSPH10P1, ZNF76, RGS1, AGO1, KISS1R, PPID, ZBTB5, SOAT1, IER2, PABPC5, CCDC171, CD80, CHRND, KRTAP3-3, ATOH8, SLC25A34, GXYLT2, STARD7, FAM9B,
COMP, PDE4DIP, ZNF584, NSG2, TRIM21, MTMR7, MMP11, TMEM35B, CAMTA2, ANKRD33, GNA14, LYZL1, CELA1, HAMP, PPP1R12C, EMC2, RC3H2, SMIM10, VPS8, MTFMT, TPBG, KCNA2, PPIP5K2, FAM216A, ASPM,
TMUB1, IMPA1, PSMA6, NSUN2, C9orf40, GARIN3, SUV39H1, VPS45, YKT6, STUM, TGFBR3, SNU13, KLHL14, FH, YBX1, RELB, MYO7B, MEPE, FANCG, CORT, HMGN3, TSLIG3A, SYNM, PRRT3, INSRR,
SCN2B, PPM1H, CTCFL, THUMPD3, SLC35D4, EPHA4, NXNL1, URAD, H3C12, HMGB1, C17orf107, OR2G2, EML3, GPR84, HSPA6, CACNG6, KRT34, CLIP1, NDUFB6, SIGIRR, MRPL53, RTKN2, TMEM101, HTR5A, EIF2A,
RPL23, KHDC1L, ZC3H14, PALM2AKAP2, CD2AP, CDC16, TMEM81, C8orf88, DALRD3, S100P, NDUFA3, LRRC3C, F3, LINC02898, FTCD, HBZ, SERPINB7, CILK1, ZNF737, OR52B6, RAB13, HCST, GPC5, SPATA4, USP17L1,
OR5H6, EOLA2, CALHM4, ESR2, PLA2G4B, DGKG, PLPP2, MAP3K6, SH3GL2, DOCK6, TPM4, FAM161A, RFX8, IPO13, SPDYC, NOL9, PKMYT1, KRT32, NEU1, ETV2, FEM1A, PSMB8, OR14J1, NAPRT, CAMK1,
FKBP10, SCGB1D4, KIR3DL3, CREBRF, TUBA3D, CDO1, ATG16L2, TACR2, NDP, OR8U1, EDARADD, MTMR8, FIZ1, RUBCN, TCIRG1, ZNF396, ACOX3, ARHGEF10, PENK, DACH2, NHSL1, IGDCC3, TNS1, CNIH1, ZKSCAN8,
LAX1, RHOXF2, ZNF329, PPP1R35, TMEM82, BDP1, TTC39B, PKP3, KRTAP26-1, MFSD1, FAAP100, POLR1B, MS4A1, TXNRD3, POTEJ, RPP38-DT, PUS10, IRX1, JUNB, TEX101, CATSPERE, TRIM50, SLCO2A1, RAMAC, MFSD11,
SVEP1, AVPI1, DHFR, DNAH5, ZFP36, FAR1, PPT2, FBXL7, LTBP3, ARID3B, PKM, ACTR1B, GPER1, PSMA8, ZBED8L, PSMB10, STX8, RASEF, FTH1, RAP2C, RNF224, GJB6, BCL6, ING1, PRR23C,
SNX7, TPST1, CLTB, ZFAND1, CILP, CHRNA5, IKZF1, ADAM11, ZNF655, KBTBD6, MARS1, MAGEB3, FLI1, VPS33A, CPE, ELAVL1, HSD17B7, SCARA3, OR8H2, ARL1, AADACL2, IDH1, MEF2B, HADHB, TMEM239,
COL7A1, CTPS2, MMP3, TIMM10, TPSG1, GSK3B, ABCC12, PCDHB16, PSMD5, TNFRSF11A, ACKR5, CDH11, BCL11B, SF3B6, CPZ, SPC24, VAX2, KCNJ12, DCD, BMP3, SCAMP4, CRYBA1, NSUN6, ZNF77, UBALD1,
FUNDC2, NEK11, CCDC91, C11orf52, PNLIPRP2, LST1, CTBS, SACK1A, R3HCC1, EMX2, OLFM1, CDC45, F10, TAP1, SURF6, OR4C6, PPP3CA, ATP6V1B1, CHST13, SLC60A1, DNAJC17, CYP2F1, POLK, ZNF620, AGFG2,
ZYX, APLF, PCDHB4, DCAF4, FBXO16, ATP5F1A, ATP6V1G1, ASAH2, DISP3, MORC2, KRTAP10-12, CMAS, JADE1, PLA2G2E, TOPBP1, TMEM87A, SNX3, OR52E2, TMEM65, GOSR2, MYO7A, EIF4E3, BAIAP3, CUL1, ASIC1,
DCAF4L2, C7, PDLIM7, VIP, ASGR2, NAGS, PRDX6, CBFB, CLIC2, LMLN, PTF1A, ATPSCKMT, RPL32, CBX1, PIMREG, TAP2, POU3F4, DIRC1, SPATA13, DUOXA1, OR8G5, CATSPERT, XTBD1, RIPPLY2, PLCXD3,
RBM34, CCL2, HTR7, LRRC8B, LINC03124, PREP, HTRA4, TPRKB, CCDC89, PEBP4, H1-6, CISD1, ETNK1, ZNF418, FLRT2, MRS2, SKOR1, NUP62, RNF225, MSTN, BARD1, OR4X2, F2R, RPS5, OR11L1,
SPATA31C2, C9orf43, SLC25A45, ASL, AIPL1, B3GNT5, LOX, DRC1, EDC4, SCNN1B, PRDX5, FAM120A, ANKRD18B, HLF, SOX9, DYNC2LI1, SLC20A2, RIPK2, ASIC5, WIPI1, CHD2, TSC2, UXS1, NAGK, ZNF134,
OR2J2, CFHR2, ADAM17, DENND2D, TFE3, VRK1, OR6Y1, FAM133B, MGAT4D, EFCAB11, RNF183, PDE4C, BORCS8-MEF2B, MME, OR7A5, DAB2IP, ACAD10, WDFY4, TTI2, OBP2A, CSF2RA_X, MPIG6B, ATRIP, SCGB1A1, ZZZ3,
MMP26, ZNF684, F8A1, TMEM43, USP28, NELFE, ZNF140, SLFN11, PPAT, EVI2A, CFAP100, INTS6L, OR8B3, PRR13, AHNAK, SFRP2, SNTB1, SERPINB12, BLTP1, FTO, STAT5A, WIZ, PPARD, H2BC12, MYCBPAP,
PHF19, KCTD8, GLB1L2, FCRLA, ACSL3, UQCC5, RGS5, HROB, ZNF3, C1QTNF7, DMAC1, RAB18, EZR, KATNAL2, RPS6KA6, CSF2RB, ROBO4, RD3, PNMT, ROBO1, REM1, TRMT61B, MTERF1, OLFML2B, MCHR1,
GPBP1, BTK, SPRYD4, TAF1, MARCHF3, MEFV, IFT22, RAB14, ODAM, H2BC8, KIR2DL3, MCF2L, LBH, SLC22A12, CDC27, MPC1, LRRC8A, PHACTR4, CDK14, KRT24, MAST1, H2AC20, DEFB4A, LSM7, EXOC1,
SPRED1, RSBN1L, GMPR, LINC02911, MAGEB17, USP4, PNLIPRP3, PARD3, HOMEZ, GAK, TAFA1, TNFRSF12A, KCNE2, ADAM32, OR4K14, HAUS7, PCDHGB6, GJD3, TEX35, FAM241B, RSBN1, OR5K1, SIRT5, SLC35A2, FBXL18,
CRYGD, MIF4GD, EDF1, CNNM2, KPNB1, HGF, CD247, STC2, RAB32, HDAC4, LINC02910, SF3A1, ITGA1, APOC2, TAPT1, ST3GAL5, LUZP1, HS3ST4, MAP3K8, REXO1, FOXD4L4, DTX3, OR51V1, GSTM1, LAMTOR5,
KLHL1, R3HDM1, NCOA3, LPL, NHLRC2, CIMAP1B, IPO4, PLXDC1, NPAS2, NOP9, PLS1, NMS, CACFD1, PAK1IP1, TEX44, TRO, SBSPON, PSAPL1, RGS10, RTN4RL1, LRRC46, SEC23A, KRTAP5-2, MAPK13, BECN1,
ZNF740, NPY2R, SREBF2, NLK, CFAP107, RGS13, JAGN1, SAXO1, SYNRG, ZNF235, GABRA6, PLIN3, GNAS, MMACHC, CCDC170, SSPOP, C6orf52, CACNA2D4, OAS1, CPXM2, GLI4, OR5A2, PCDHGA8, SYT16, NSD2,
POLR1G, ZNF598, CHGB, ATE1, NRIP2, PRKCG, RBM41, C1orf52, CNTN5, LY6S-AS1, F8A2, DCXR, PPP4R2, ZNF565, C20orf173, ZNF311, MYMK, CAPN13, DSTYK, OR10G4, IL1R2, TMEM235, UPF3A, TMX4, ANKRD13D,
KCNJ1, PRG4, SAPCD2, GCAT, KCTD6, NCKAP5L, DYNC1H1, EFHD1, ATP5PD, PRAF2, PPP2R5C, ZNF609, MRPL34, GZMM, TRPM2, ECI1, ZNF491, RRP8, CXCR5, DYM, NINL, RPUSD1, CDC42EP2, AMACR, PLD2,
TTC23, SCHIP1, TEX38, GUCY2C, PSTK, PABIR2, HNRNPM, KLRB1, HIBADH, MICB, TMEM64, DNAJC2, RHNO1, DENND4A, ABHD1, GAST, ATF3, DDX51, DDOST, KCNB1, ARPP19, SPRY3_Y, PRM2, SDK1, TIGD2,
SUPT20HL1, GRID1, GABPB2, PLEKHM3, IFNA1, USP47, PPA2, GINS4, LRRC27, CATSPER4, WRAP73, RSPH4A, AK9, ORMDL3, DIAPH1, DBT, SYT4, CA2, B3GALT5, ATP4B, DMAC2, TRIM64, NCR2, STIP1, DLK1,
CBX8, ARL11, NIT1, TMEM208, RAPSN, RSAD1, BMP8A, ZGLP1, ELOA3BP, RNF138, SYCE2, CHP2, ATP5PO, MEAK7, HIF1A, OR56A4, ASPSCR1, PON1, CYP4B1, ARHGEF40, ELOVL4, GRIN2A, ZMIZ1, GPRIN2, MECP2,
RBBP5, CELF3, PGF, LRBA, ZNF704, MOCS2, PRRC2A, MYO16, CLDN19, ISLR, KHDC4, SLC14A1, DIPK1A, STMN1, KISS1, ANGPT2, ACTR3, NUAK2, C1QTNF5, OR2M3, IL15RA, NR2E3, ZNF226, KATNIP, RGS14,
CYSRT1, MSL2, PLAAT2, APOD, CD3G, PSMA7, SLC9A2, DESI1, MYSM1, DNAJC5B, HPX, SOX1, RETNLB, INPP4B, AKAP10, METAP2, PPP2R2A, PSMB11, CNTNAP5, RPS6KA1, ABLIM2, PRDX2, PSMB7, DRC5, ZNF687,
CCNL2, SLC7A9, RAB11B, IL40, SLC16A12, NDRG2, PSD2, PLIN5, MOB3A, HYAL2, SCAMP3, SNRPB2, KAT5, CLEC9A, CTRC, ABITRAM, CDC40, TBC1D5, FMNL2, PPP1R13L, OR6B3, TSPYL4, TM7SF2, TMEM106A, COQ8B,
ARHGAP23, EMSY, ISM1, DKK1, YWHAE, IFI44, CATSPER2, ADORA2B, LINC02982, ARL4A, HMGN2, ZNF44, RUBCNL, MST1, KCNK6, PCDHA10, SERTAD4, SMIM11, CHRM2, RAB37, NAB1, CLCN4, ENO4, CARTPT, CCND1,
CAPRIN1, STATH, ST6GALNAC3, CYP3A7, SMIM20, ALDH2, EN2, FNBP4, ABCG1, COQ2, ELP6, KCTD4, OR2T33, EIF3H, PIGZ, OR51A4, TXNDC16, OR2T10, CCNB1, VMO1, SNTA1, LYSMD4, COL27A1, EDNRA, ELOA3DP,
NCS1, ALOX15, TBPL1, C8orf74, CCDC134, NR1H2, RPL37A, KIR2DL4, FZD8, DCUN1D1, ARL6IP6, C6orf132, G6PD, BBS5, TMEM74B, PPM1D, THRSP, HIVEP2, DAP, KRT35, SPRY3_X, DNAI2, AMFR, TNFRSF19, PHF20,
DEFB127, KPNA5, SLC7A5, PLCH2, PDE7B, UCMA, SLIT1, CHMP5, LEMD1, SMIM19, GNG4, CSF2RA_Y, SPACA5, LCOR, FKBP1A, SEC23IP, MAGEE2, TMEM143, LECT2, DNAH8, PPP1R2, HCRTR2, MTR, GABRB2, ZNF778,
S100A5, RNF114, KRTAP5-9, CTIF, OR52R1, FAM170B, CARS1, IFI27L1, NUP42, ANP32A, RASGEF1A, DCAF12L1, GKAP1, MAN1B1, LMAN1L, MSH6, RNF133, HDAC8, CD14, ELL2, PNLIPRP1, HEPHL1, TXNRD1, ATP8B1-AS1, ATN1,
GOT1, ICAM3, SRRM1, APOB, AKT1, GUCA2B, OSBPL3, OXT, MATCAP2, CSDE1, MAGI1, HOXA4, RNF222, SPATA2, ANGPTL2, PSMB5, PHEX, DUSP2, MAPK15, APOL5, NOTCH2, OR14A16, ADISSP, PDPN, ZNF766,
ST8SIA5, CRIPT, ALDH1L1, ZBTB21, FLCN, CEP97, ELMOD1, PLEKHF2, ZNF217, ZNF285, PSMC3IP, LCLAT1, ACSM2A, ATXN7L2, PSKH2, KLC2, COMMD9, BZW1, CMTR2, LINC01619, ABHD5, HSPA2, KLRC1, EIF3D, PKP4,
S100A11, PCDH9, RNF151, CYSLTR1, CEACAM6, IGF2, KAT2A, CYB561A3, TCP1, ALKBH3, CEP85, CHI3L1, PPIL4, PON3, PDCD11, BAMBI, OCA2, SMN1, SPDYE2B, DECR2, ZNF625, IGF1, TSLIG1, RNF213, ATP4A,
CLSTN3, SAG, SFXN1, LASP1, CIMIP4, MMS22L, WWC1, ARFGEF2, ZMPSTE24, SCGB1C1, ZCCHC4, MRPL11, ASB18, ACSBG1, RAD51B, OR4D6, NKX2-8, LRRN2, RREB1, DACH1, NEK7, RLIG1, USP22, WBP1, ZNF549,
PDE6B, RAD17, NANOG, SHB, ARRB1, PHLPP1, UPK3B, ZDHHC23, RLN2, VPS39, SPINK1, DTX2, CYP2C9, CTSV, CNOT11, CLYBL, HEG1, EIF2D, GPATCH2, ACOT2, OSER1, COQ10B, ZNHIT2, CLK4, LRFN2,
TENM1, CKLF, CWC15, OR7E24, MDM2, SPAST, SPMIP7, ELOVL7, EDIL3, NUP155, TEDC1, HOXB9, IL15, GPR82, F2, C16orf96, PNMA8A, SPACA5B, PIGH, MON1A, LINGO4, PHF8, IL7R, CCR9, JAG2,
EPB41L3, MED22, TNFRSF13B, ALDH16A1, ZFAND6, PLAGL1, HMSD, LRRC47, SPATA31G1, OR4D11, SCX, IL13RA1, RNF32, KLK14, KCNMB1, CCDC7, DCUN1D3, ZBTB33, RAPGEF3, KIAA0319L, AGAP9, ODAD2, GDF7, HRH1, NEXN,
ETAA1, CNEP1R1, JUN, CDH12, IRF2, BPY2B, MARCHF2, KCNK18, VIRMA, CEACAM8, MFSD6L, KDELR3, BLK, CXADR, ZNF853, CERS4, SEMA6B, H2BC13, FIGNL2, HGH1, DRC11, SHISA7, NAA60, RPTOR, TMEM74,
SLC26A8, RASSF6, ANKRD24, TNFRSF6B, CCPG1, CIITA, SPATA31J1, PRAP1, PTPRF, CDADC1, DCT, LY86, TSLIG3B, SPEF2, AHNAK2, TTBK2, CNTN1, TCEAL8, SOCS2, THRA, TRPM1, POPDC1, EGR1, APOBEC2, CAVIN1,
DHDDS, PRDM16, ICAM4, COL23A1, SLC39A7, HDAC11, NUDT9, FBXL8, RLIM, SEC23B, P2RY8_X, OSCP1, BET1, TBC1D4, FLVCR1, RPRD2, MAP3K12, GOLGA6L4, SMC2, ZNF524, CFAP126, SCN7A, CBLL2, CHMP4C, BTN3A3,
UBE2Q2, HSPD1, SELENOT, REN, SLC66A2, CHRNG, LRRN3, CLCA2, SETD3, ZFYVE9, OR4A16, LPCAT4, EMP1, TOR1B, ASAP2, PHF21A, LINC01621, CENPB, TMEM31, WNT9A, TBC1D7, GPHN, KAT2B, KRTAP10-1, MID2,
ARID4A, FER1L6, PPIC, SEPHS2, NAT10, DAGLA, NLRP2, IL10RB, PAM, ROGDI, ZNF607, SLC67A2, DDAH1, FAM50B, LRP1, SUSD1, HOMER3, TFAP2D, RNF41, LHX6, MUC16, YES1, AK4, ATIC, SUMO4,
ANKDD1B, ITIH3, IL1RAP, NAP1L4, FAM169BP, LMNTD2, NFIB, ALDH7A1, ZNF181, ART4, MPRIP, TAF12, RAB35, TPD52L1, RTP3, MFN2, AKR7A2, SENP7, CEP85L, TMCO5A, IFNA13, TLK1, CYP27B1, LRRC59, GSE1,
CORO1C, HCN3, NSMCE3, CACHD1, TRNP1, C4BPA, IRAK4, CNTNAP1, SERPINA12, DIO3, GPR137C, SPAG11B, OXER1, SPINK4, DDX10, NRN1, SH3BGRL, TTC33, PNP, CCAR2, TUBG1, ERN2, MEGF10, MTERF4, FUCA1,
PSG9, RPS6KB2, PTPA, TMEM174, SNRK, GPAM, ADGRE3, GJA3, NCLN, SPMIP5, PGM2L1, ZNF449, LARP4, TMCO6, MTPAP, KRT81, ADRB1, ZNF517, AOAH, RASD2, EBF4, TMEM230, GNL3, THAP2, ANTXR2,
LGALS7, OR5B3, SOX7, BPY2, INPP5K, SNRNP200, ODAD3, FSIP1, FNDC1, ADAM30, SPRR1B, FAM9A, ADORA2A, E4F1, MAP2K1, VDAC1, MAP9, ANKDD1A, CASC3, PDE6A, SIPA1L3, NHERF4, TRPV2, ADAM20, GTF2E1,
RNF44, OR13C3, GCNA, SORD, MIPOL1, KIRREL3, SH2B1, HSCB, MIOS, SLC22A13, NIN, SCGB1C2, HYLS1, PTPN20, LCP1, SIGLEC15, SLC16A8, PARP15, SLC6A1, CLDN20, CTDSPL2, SNAPIN, ZNF560, THAP7, ORM2,
HDAC3, TADA3, PRMT2IP, CAAP1, SEC61G, FKBP2, LIM2, SRP72, LRP4, STYXL2, CCDC86, PSG4, TXNDC5, TGFBR3L, CD300A, IFNA10, SMIM7, PKN2, RENBP, MED16, TRIM10, HDAC1, AP4E1, AGPS, CELSR3,
ANAPC10, HMX3, CCK, SLC26A10P, LIME1, RTKN, KLHDC8B, PTGES3, ZNF812P, USP17L4, ZNF813, CWH43, ZNF48, TLNRD1, ZNF711, GALNT6, AIP, PFKFB3, NOL12, MRPS27, ZNF641, ICOS, NADK2, PTER, MARCHF5,
SELENOS, TMEM242, AP2A2, SS18L1, CCL3L1, ENKUR, OR5H2, ATF7IP2, CLDN11, CHODL, MILR1, DLK2, CCNG2, ATP6V1G2, SLC22A20P, NDNF, HMX2, TRIB1, ITPRIP, SETD6, GBP1, LRTM3, SLAIN2, MAPKAPK2, OR4F6,
TECPR1, MT1H, SRGAP2D, ALG1, GARIN1A, NRXN3, SRFBP1, EFR3A, VN1R5, SPDYE4, TRABD2A, ZNF324B, CATSPERD, LNPK, STAT3, PRR29, UGDH, SPIDR, MID1IP1, ZNF106, SPDYE2, C5orf15, NEU4, LRRC56, CREB5,
STK38L, CYP8B1, KDM1B, ST3GAL6, STX11, CFAP99, PGAM1, SIGLEC10, RNF14, CYP3A7-CYP3A51P, RSL24D1, TNFRSF1A, CROT, HOOK1, STK24, ARPIN, AMELX, MTMR14, KCTD20, C19orf84, MRM2, CUZD1, BLOC1S6, OR2Z1, CBX3,
CERS1, GPX6, DNAJC28, DMPK, TBX10, INTS10, CDC20, CDSN, SLC39A6, ZNF701, STEAP1, SMN2, OR1B1, SYNE3, ALG13, CEP20, LIN28A, ATP5MJ, CFAP69, NOA1, ZNF320, CPPED1, OR51F1, CACNA1E, TRNAU1AP,
RAB36, UBR4, ZNF689, MAK16, TREML1, DDX19B, FANCF, CHADL, KIF9, C1orf226, ME1, RSPH9, SCFD2, PITPNM3, RAB7A, DDX54, CENPN, S100A12, THBS1, KCNA7, TENM2, MARVELD3, UBA52, RPS3A, CARM1,
CASP8AP2, IRS4, KANK3, FANCD2, LGR6, PNKD, SPANXN5, IFT38, FSD1, CCNJ, RGS21, ZNF664-FAM101A, ZNF664, DUSP5, ICE1, TAOK1, RPL35, IL17RA, GALNT10, FXYD7, BZW2, SIX2, CD3D, MINDY2, COMMD5, ZNF521,
ASB15, CSGALNACT2, CHTOP, NTF4, ZAR1L, ZMYM5, POLQ, TRAF3IP3, SCTR, SGPP2, CCDC88A, PABPC1L2B, MARCHF10, NDUFA12, CCL3L3, ZFP30, C2CD4D, RALB, COPS5, TOX4, FGL2, GPAT2, PNPLA3, TMEM63C, RB1CC1,
HSD17B2, SLC25A16, RANBP10, GSTA1, HRH4, P2RY8_Y, PYGO2, HOXA13, KCNJ18, UTS2, DTD2, CCNJL, PLA2G2F, OR6B2, TGM1, ERBB4, ZNF619, RILP, CDCA4, KCNK3, CAPN11, NET1, CCR4, DCAF8, AFG3L2,
CA5A, CNOT9, OPN3, ZBTB47, TAOK3, RPP30, SYTL5, CD244, P3H3, FAM177B, ZNF572, ALDOC, ATXN1, USH2A, GRIK2, ECT2, CDC25A, APOE, DEFB121, OR13C5, GALR2, ALDH4A1, GNRH2, MICAL3, RBAK,
DNAJC4, ZSWIM1, COPS4, FAM168B, BPIFA1, PROK2, BAIAP2, GPR20, PRLHR, ZNF786, TEX261, UCN2, CHMP2A, FAM47E-STBD1, TYW3, ZNF653, ATP1A4, RAB1B, NAV1, OR2V2, ACTL10, GRAMD2B, IGFBP5, TMBIM6, SMIM21,
RBM39, ASPDH, TYRO3, STT3B, NOL11, IDS, CEP126, TMEM9B, GOLGA1, PELI1, SLC9A3, ENTPD2, CCNE1, ABHD18, SLC2A6, PFDN2, MECR, MRGPRX3, FMC1, CTSH, PARP3, SPX, MAGEB10, PPARGC1A, DIO1,
CHEK2, DDX6, ASIC2, KCNG2, GIMAP8, GPX8, ERLIN1, OR4D10, ADPRHL1, UNG, GPR156, ZNF652, DNAAF8, NR3C2, HMGCS1, IPO8, RPLP0, CBLN2, LIG1, ZCCHC24, CCDC92, GPR87, IL20RA, RSPH1, KLK12,
ADCY7, SLC7A14, NFIL3, NEXMIF, PRSS27, POTEE, PYGM, IFRD2, CRTC1, ABCD3, GFY, NMRK2, CACNG7, MORN5, MEF2A, ACHE, PTP4A3, CCDC126, DRAM1, TMEM255B, ZNF668, C1orf185, ZNF426, PPHLN1, HEMK1,
P3H4, TMEM79, TGM2, DUS3L, PPP1R10, TNFRSF10A, CASKIN1, SENP1, PRDM13, DUXA, CLCN7, TM9SF3, YWHAQ, GARS1, WFS1, TMED5, EEF2, PRELID1, RDM1, IFNE, LRRC75A, PPBP, RPL23A, TREM2, POU2F2,
MYF5, LDHAL6B, SEMA4F, PRDX3, P2RY14, CCT5, AP1S3, SERPINB13, DRC8, MRAS, SLC37A4, C6orf163, BARX1, ZNF567, PCDHB15, PKIG, TMEM52, KCTD2, RABEP2, SPRR1A, ZNF597, KMT5A, PCMT1, HLA-C, TF,
C4B_2, TMEM120A, C3orf38, PHLDA2, CD28, KIAA0930, ESPN, GSTA2, PARM1, GPR35, CAMK2D, CAPZA1, CIP2A, DYNLL2, GSDMB, CTNNBL1, DTX1, AGO3, CAMKV, FTHL18P, SLC50A1, SLC18A3, IPCEF1, OCM2, PEAK1,
CYP2A13, MFAP3, CDYL, ESYT3, LINC03042, ZNF319, NKAIN3, RABL3, POM121L12, TMEM248, C19orf48P, ZNF207, CD177, CYP4F22, TRPC4, DENND5B, AMTN, FAIM2, FOXS1, MARVELD2, ADRB3, ZKSCAN4, SLC19A4P, IQGAP3, ZCCHC18,
TOR1AIP2, SEL1L3, FGFR2, LHX8, CDKN2A, NRF1, AMZ2, ZNF714, AP3S2, AMY2B, SMIM8, SEC24D, MYOD1, SCP2D1-AS1, REV1, CCN3, ALPK3, BUD23, SERBP1, FAM149B1, SLC6A4, TMPRSS6, DDX42, GNMT, ZNF805,
BSG, CRTAP, HOXC11, THSD7B, TRIM37, DELEC1, DUSP22, GALNT13-AS1, LZTFL1, UBXN6, LFNG, FBN2, CEP44, MANEA, CCL18, OR51G2, NPTN, SLC23A3, PRRG1, CYSTM1, PDE4D, RASAL3, CCDC169-SOHLH2, UQCRB, HSPB2,
SMYD4, CEP83, ZNF486, PVRIG, SLC22A11, FLJ25363, ADAM9, TMEM39B, B4GALT4, HDHD3, SLC51B, RBMY1J, SPTLC1, EPYC, DUSP19, H2BC10, CIPC, ASPG, RPGRIP1L, CCL15, TTLL6, FER, WIPI2, CNMD, GPANK1,
CLPSL1, MACROD2, HOOK3, SNTN, SELPLG, ZNF410, C4BPB, SSBP1, PEMT, CA8, CHRNB1, UBE3D, BIN3, FRMD4B, CAP2, HNF4G, UNC45A, GMFG, B9D1, SLA, TMEM184C, OASL, S100A9, HIGD1B, TEX13B,
CLINT1, GPR6, KLF6, CHD4, ERBIN, CELF6, GNAO1, TSSK6, ZNF317, UBE2Z, NARF, PANK3, UBE2J1, DEFB113, OTOP1, TENM4, FOSL2, MICU3, HAX1, CCDC51, THEM5, DLGAP1, C19orf73, HJV, FAM107B,
BRD1, PRKCH, OR4C11, ZFPL1, LRRC23, ZNF100, ZNF566, ZNF599, ADAMTSL3, SLC35H1, OR5L1, VDR, CPED1, SLC17A2, PAX3, PRAMEF10, SNX19, RCN2, KCNH7, DNAJC14, SMIM14, PRR27, SLC27A4, LAMA3, SCUBE3,
TTC1, NEFL, HCAR3, NEUROG1, RNF25, UTY, COA3, QKI, PCDH1, CYYR1, CTSG, LENG1, PDE6C, PTGER1, TMPRSS13, PSRC1, KRT10-AS1, KRTAP10-9, VASN, ALKBH2, ASAH2B, SPTSSB, FAM237A, NXF1, WDPCP,
RBMXL1, LRRC39, PIGV, RBM42, HSPB9, CTSK, C2CD2, NDE1, TMEM237, ARL5A, FBXO45, ANKH, KRTAP22-1, DNAJA3, PRG3, CNTD1, C22orf23, LHFPL3, SLC25A12, NRP1, ELOVL3, NDEL1, MKX, SHPK, ENOX2,
KRTAP5-7, MRPL52, COPG2, METRN, DHRS13, UNK, LRP12, KIRREL2, VWC2L, NTMT2, GRK4, B3GNT8, HIPK3, MAP4K5, SLC43A2, BRCC3, USP40, C10orf53, ELMO1, H2BC11, LCMT1, TIGD5, CLIP4, ROPN1L, PRM3,
OGFRL1, CD180, TMPRSS7, RHOA, PLA2G15, CEP68, OR56B1, SH3BP5L, APOL6, S100A7, GOLGA6L6, APH1A, CCDC24, ZDHHC5, TMEM108, LINC02902, F2RL2, SLC4A10, PGBD2, KCNJ11, BAHCC1, PTK2B, PDE8A, ANGPTL6, DHH,
ASNSD1, FTL, FGF20, PTGER2, SMURF2, LRPAP1, CNBD1, MS4A6A, UPP1, KLRG2, FOXD4L3, CDKN3, DEK, LINS1, ANKRD42, IL20, GABBR1, SUGCT, GSX2, CTNND1, SERPINE3, PCDHB9, EYA1, CSE1L, ETNPPL,
BAK1, IDH3B, SPATA21, PKD1L1-AS1, U2SURP, CCT3, CMTM6, GLT1D1, SPATA31A6, CCDC78, PRRG2, TRAPPC9, MARCHF6, CCL7, TNFRSF9, SF3A2, KDM4B, LSM12, NUDT21, HMBOX1, NSUN4, OOEP, C15orf62, SLC44A4, PLEKHH1,
LEMD2, ANKFN1, ZNF862, CDC42SE2, APOBEC1, SLC38A4, ZNF646, VAMP4, SMCHD1, ITPKA, HK2, ZP4, TLX2, C1orf174, KCTD15, RAB9B, HNRNPH3, ACIN1, PABIR3, SEC14L6, UTF1, MARF1, STN1, COL6A5, TXNDC15,
ANO6, INSL6, ZNF292, COL11A2, MIB1, NEDD4, ZNF529, CSMD1, CNKSR2, TP53AIP1, MIP, CLEC7A, RASA4B, HMGCS2, TIMM8A, TENM3, APLNR, SCO2, TBX6, RGPD3, NDUFB2, TMEM52B, SPRY2, ALG5, CYLD,
MTG2, PCDHGB4, TAAR1, ADCK5, HTR1E, SYNE4, H6PD, PCDHA6, DCLRE1A, NCAM2, RPL15, VSIG8, PRAMEF20, HSD3B1, MMUT, FAM114A1, IL21R, HMGB3, CTNND2, SLC35A4, STARD5, GLO1, AVL9, VPS13C, ZDHHC15,
SPAG4, ANKRD52, PDE3B, TFAP2C, ELF4, IL9, BIVM-ERCC5, UGT2B10, FAM162A, UBR5, RASAL1, DNMT1, CLEC4D, RAPGEF1, ACOT4, C1orf116, XAF1, FBXO44, PPP1R14A, ZIM3, MPDU1, CTSO, MAP2K7, POGLUT2, CD300LF,
TEDDM1, TEX14, SLC9B2, CCDC85A, BRDT, KRTAP8-1, FLG, PRDM7, CDK7, CYP2A7, SMIM9, FIBCD1, ADGRG1, NPY5R, ANKRD44, FEZF1, CHUK, GDE1, PAWR, CEBPA, CD302, TIE1, WDR33, RFTN2, C1QTNF9B,
TMOD1, KLHL22, NOL4L, ATP5ME, OR7G3, HERC6, H2BC4, INTS6, POMP, LMO3, ADCY1, PPIA, PTBP1, NT5DC1, POLD1, SOST, PRELID3A, EGFLAM, AGAP6, CHURC1, ADAMTS10, MAP1B, SLC45A1, MRGPRF, DRC3,
RRAGA, NIPSNAP3B, IL31, KDM5C, TRANK1, DCSTAMP, SCGB2B2, PLEKHS1, KLHL33, SESTD1, GNPDA1, CGNL1, BLMH, TERB2, ANKRD11-AS2, PCDHB3, WDR45, ZNF835, KIAA1586, PMAIP1, HYI, PHTF2, ITGB1BP1, EIF5AL1, GPR21,
TFCP2, SYDE2, SFTPC, RDH8, RPL8, OGA, TCEAL4, IGSF21, PNMA5, S100A4, RASL12, ALLC, TBC1D10A, VEGFD, MBNL1, BST1, PCNP, LEF1, C4orf46, KMT2C, ZAR1, BCKDHA, POLD2, ESF1, KLHL42,
POLR2B, SMCO4, ABCA12, MYH6, COX5B, EHHADH, CACNA1I, TMEM95, TCTA, SMARCE1, CKAP2L, DAPK1, OLFML1, TRIM31, KCNN1, MRNIP, PCDHB5, ZNF672, BTF3, DCC, DOK3, TTK, CYP21A2, SAMD14, ATPAF1,
IFNA16, PLD1, OR6A2, KCNA3, STARD4, RIPK3, KRT1, SLC10A3, TFPT, TNFRSF13C, CTDP1, DSN1, IKBKB, MIX23, RIT1, AMPD3, DPF3, IFT25, PHACTR3, ST8SIA4, PITX1-AS1, OR1S1, ARHGAP21, SLC38A6, QRFPR,
S1PR3, KIF5A, LHFPL6, ANAPC16, GDAP2, OR8B4, STS, ARF3, HINT2, SH3GL3, CNTF, EHMT2, APEX1, LRAT, PPP1R14C, GIMD1, TFG, TRIM38, OR6C2, PPM1F, ARMC10, GFOD1, POLDIP2, OR7D2, TBL3,
CERS6, LRRC28, AGRP, SPATA31A1, ZBTB6, SVOPL, ANO10, ASB3, EIF3B, AKR7A3, METTL13, VRK2, PRPF38A, ALPL, IL22RA1, PROCR, PTPN18, GRAMD1C, L3MBTL4, ANAPC2, NPDC1, SWAP70, VPS18, RGCC, ZNF780B,
SPATA12, TRIM45, ASB11, TMF1, FMO1, SCYL2, RNFT1, DNAH7, PSMD8, AGPAT1, MYLK2, MLNR, TAF6, ADCY3, POLR2J2, YPEL3, CNOT12, SPRING1, PRRG3, CYB561D2, ATP7A, GMEB1, AP3S1, H3C10, GTF2I,
ARL17A, NEK6, SAMD7, ANKRD28, RABIF, KCNQ3, KRTAP5-3, SLC67A1-AS, MANSC1, IGIP, FOXD4, ZNF461, PNN, CHST12, SMARCD2, ADAMTS8, OR11G2, ZBED8, EIF4E, EFNB2, DAO, SPDYE5, AMER1, OR13G1, CLXN,
LRRC4C, KCNG4, USP18, ADGRL4, TAAR8, PDE10A, RIN3, C2CD4A, MYH7B, TCN2, ATL3, CPXCR1, AHRR, OR5B17, SERPINA5, MAGEB16, PALD1, TEN1, ARHGEF17, TMEM126A, PLCXD1_Y, DERL2, ATP6V0A4, CMTM4, OAZ2,
RGPD5, NFS1, MYOG, ZNF518A, RPS27L, BTBD1, FAM47E, HLA-G, ZNF276, CES4A, ETV4, TIMM10B, ARHGEF16, FDPS, USP6NL, SERPINF2, DHRS4L2, KLF1, CEND1, KLLN, OR4C46, FNDC9, SFI1, A4GALT, ASB6,
SEPTIN4, ZBTB39, FKBP15, TIMP3, KIAA0753, CYRIA, FRMD8, CNDP2, GATA1, ZNHIT1, CCKAR, AHSA2P, NPPC, PDHX, TCHP, PLCB1, DIS3L2, LCN2, ZNF8, RNF11, MMP9, GPR142, YTHDF2, LINC01465, AKR1B15,
SEMA3B, MICALL1, FBXL19, INTS4, KCTD7, METTL24, AK3, FBRSL1, STXBP5L, CD99_Y, KRTAP29-1, EIF4EBP1, CCNL1, CYP4F11, NYAP2, ERP44, ZDHHC24, HUS1, TTC36, UCKL1, RNF181, SNRPA, DEFB131B, SELENOK, C14orf39,
FCRLB, ARNT, GPR183, KRTAP2-2, SYNPO2L, MRPL49, PDE8B, TRAPPC5, HCN1, IFITM1, HNRNPR, MARCHF4, ELP3, TTYH2, TRAF7, ZNF211, ADAMTS13, HCN4, MDFI, UNC13A, GOLGA6L1, LANCL2, KCNK4, TRIM8, NAT2,
RET, ARHGDIA, DCST1, PPIAL4A, TRIML2, OPALIN, TBC1D22A, ABCA4, INHBC, ADCK1, SEC14L1, TFDP2, ERICH5, TMEM38A, CLCNKB, PCP2, DLG5, ZMYND12, KRTAP13-2, UHRF1, SNRPE, MASP2, PPM1K, ANXA4, PSTPIP1,
TST, CPT2, MAVS, POFUT1, SGK3, MTO1, CYBC1, ELAPOR1, CTF1, PHF12, RIMS3, CCN6, TMOD2, OR8J1, HMOX1, GPSM3, PROM1, NLRP12, ALX1, TNFRSF11B, PHF10, APOA2, CEP43, RBCK1, SMAD9,
SH2D4A, USP25, FCMR, ALG10B, ASRGL1, KDM4C, LINC03040, PABPC1L2A, DNAI4, TMCC1, POPDC2, GFRA1, PLAG1, NQO2, C11orf40, GLRX2, LAMP2, CDR2, GTF2H4, INCA1, LRP5L, NRSN2, SERPINA10, RNF123, GMFB,
TUBGCP2, MFF, UGT2B7, MGAT4B, FHIT, MTHFD2, SLC17A1, FOXN1, ZDHHC19, ERP29, OTUD7B, BLOC1S5, NPIPB3, HCCS, RTN4R, NPY, ING2, OR4A5, ERBB3, LRRCC1, SNPH, RAD51C, MVP, TSR2, FAM204A,
AKNAD1, PRAMEF16, CXorf51A, OR5AU1, SLC2A4, ZMAT5, NUDT15, NDUFS8, WRNIP1, SLC35A1, DNAAF9, IL11, GEMIN8, OR4D9, TPH2, SCLT1, PRCD, TSPYL2, ADGRB2, H3C7, RHOXF1, SPRN, CSTB, ZBTB8B, ADCY6,
LRIT3, ARRDC5, PLEKHG2, KCNE3, SDCBP2, GP9, SAP30BP, HIP1, CCL4L2, SIAE, TBC1D8B, SMIM1, KLHL6, SAV1, CDH1, SPATA24, TIMM17B, NAA30, DNTT, FIMP1, ZBED10P, MIOX, HR, ARL13A, TPM2,
TMEM171, IQCF3, ANAPC1, ARL4D, CD58, CRYGC, DOCK11, TMA16, MFHAS1, ZFHX3, OPRD1, H3C11, SVIP, CHN1, TOP3B, FAM162B, PLVAP, TAFAZZIN, TNFAIP1, TRMU, PAK3, CHRD, TRIM29, DEGS1, PLXNA2,
CHRM4, WNT6, IGSF6, PPIAL4C, KCNH5, SLC20A1, SMURF1, CDH13, MDGA1, PABPN1, GSTZ1, CIZ1, RALBP1, TADA2A, NARS2, DSC3, LRRC40, FN3K, OR8D2, TPGS2, IRAK3, ZCCHC12, BBS9, SLC28A2, S1PR5,
UGP2, PDCD1LG2, INPP4A, ZNF462, ZNF569, GALNT9, CACNG2, FGFR1, RNLS, PDGFRA, PGM2, UFSP1, ABCB5, AKAP8L, PTCD2, GAGE2B, ZNF287, MALL, DEFB1, NOP53, OR1G1, MB21D2, TM7SF3, B4GALT2, CPA2,
CD4, KANSL1, MED7, FAM171A1, USP2, MAGEC2, CDIPT, SDC4, CCNF, HNMT, PPP6R3, PLLP, TXNL4A, MACC1, DRAXIN, SLC30A10, NTN1, WLS, TRPC1, MB, MAGEA2B, PLAAT5, OR4D1, CACNA1G, GAGE12E,
FOXO4, TEKT5, CYRIB, TRIM14, COL8A2, GLYATL1, USP44, GOLGA3, XYLT2, BEX2, FCER2, SOX17, NDC1, MICAL2, TEX10, BCL2L2-PABPN1, ADD2, HEATR5B, RSPH14, PARK7, CC2D1A, CFAP52, STK32C, HNRNPCL2, PTCHD1,
SOX14, MSMB, UBE2B, CTHRC1, ZNF80, NKAP, HCFC2, PAX8, PHKA1, BPHL, OR5B12, HMGXB4, NOL4, FBXO28, CD99_X, FXYD5, ACAD8, EPC2, GMPPA, AARD, IGFN1, CNOT6L, ASB13, ACY1, MAP4K3,
MTMR11, C1orf21, EPHA3, DAB2, MRM1, BORCS8, HS6ST2, XPO7, KYAT3, ITGBL1, ENPP6, TNFAIP8, DPYSL3, FGFR4, CRABP2, SMC6, THOP1, MRE11, IDI1, MACROD1, PRXL2A, TIMM17A, RGPD1, HPSE, IL38,
JAK2, TTLL3, FBXO2, LRRC15, SPATA31A5, IQCK, C8orf48, TRPV1, RABGAP1, NLRP5, ZIM2, GDF6, MPPED1, CD34, GTF2E2, AQP6, BORCS7, MYORG, PTX4, CA4, CIAO1, AFG1L, GNAT3, TBCCD1, TMEM128,
ZSWIM5, FLJ45513, TRIM43B, FCN1, TAS2R19, KBTBD11, CAMSAP2, CCDC169, LYZL4, NPHS2, NIPAL2, DAP3, TRPM6, ABCF3, HIVEP3, KMT2A, KCTD19, C4orf17, RNF43, NR6A1, KANK1, CEP76, ERP27, COG4, PLA1A,
FCAMR, CBLN1, CCL8, PRSS55, RGL3, ELAVL2, BTN3A1, NDUFA11, DGKQ, VTI1B, BIN2, CACTIN, OR1L4, UBE2J2, CAMK2G, GHSR, PET117, MDH2, KMT2B, OR1E1, VPS13A, PRR9, ANAPC5, SEMA6A, CRTAM,
B3GALT6, SERPINB8, PRKCE, HLA-DQB1, PIGK, ZPBP, ZFP91, STRN, KCNJ16, H2AC18, GATA3, MAPDA, SPAG6, GAGE12F, PLCXD1_X, BCCIP, CT55, GAGE13, PSME4, PDGFB, ZNF507, DPY19L2, G3BP1, MYO9A, ZNF431,
UBE2N, TMEM132D, POGLUT3, MAPK11, MT1F, CES3, PFAS, IZUMO3, CLCN3, GNAT1, DNTTIP2, HELZ, DGCR8, ACKR1, ITGAM, MPI, SIGLEC14, FOXP3, BBC3, FARP1, YIF1B, MNT, NCR3LG1, OTULINL, PTGIR,
GULP1, MS4A12, MINAR1, XAGE1A, AGK, GAGE2E, SECTM1, ATG10, RASAL2, MED21, LYPLAL1, CFAP157, WFDC10A, MNX1, KRTAP4-4, ADAMTS17, MLLT6, EXOC2, TCF20, TRMT6, PRRC2B, RBM10, ISX, FBXO32, XG,
OXTR, ZNF540, CEP295, OR5L2, EXOC6, AKAP17A_X, HOXA7, FAM107A, CD99L2, MKRN2OS, ZNF253, ABCB10, LHFPL1, GNA12, RGS2, KCNG3, ABHD13, VPS41, ADAM22, ZNF683, SGMS1, SPIN3, LRRC19, MRGPRX2, POMK,
ZC3H4, EIF1, UNC13D, MTHFD1, ERVW-1, PRKRA, POLR3B, DIRAS3, GID8, MS4A7, DPY30, FAM81A, SPACA9, RNF144A, PASD1, ATP5IF1, TRAT1, ANLN, CMC4, BLOC1S2, UBTF, CNBD2, PHF3, PM20D2, CYP51A1,
RGS22, ADCY10, TIMM44, MCM2, MAPRE1, UGT1A1, P2RX1, CCDC15, MGAT3, HEBP2, PNPO, OR10AG1, SERTM1, MAGEB5, USP51, PSME1, FATE1, CYP2C18, SPMIP6, ADIRF, ANKMY2, TXNDC2, NACA, AFG2A, TRPV3,
WNT3, GTF3C4, CCL16, GARIN5A, TRH, RYK, AKR1A1, DAZ4, SEC62, HPD, MIA, LINC02903, SNUPN, DHX30, LRRC71, FCGR1BP, POLD3, TGIF2LY, UGT1A5, ATP1A3, RPL36A, HYOU1, ARL9, CPEB2, CDV3,
FTMT, KIF5C, MYBL1, ARNT2, HPS6, ZC2HC1B, RIT2, TANGO6, CDS1, SIRAL2, OR51F2, AKAP6, UBIAD1, LPAR2, FAM227B, ESAM, SH3RF1, LRRC42, ZSWIM7, INTS8, GLMN, MGAT4A, R3HDML, ZP1, OR2S2,
ENPP5, MSH3, ARAF, ZNF438, AKAP17A_Y, VAV2, VGLL1, PIKFYVE, PLEKHA8, RFPL2, CHCHD5, SERINC1, TP53TG3C, NMRK1, RBMY1E, OVCA2, USP9Y, ICAM2, SARAF, CFAP43, COG5, SRRD, MTCP1, RAP1GAP, GPR173
